# BRD-K59870481

Organism: Homo sapiens
Source: Harmonizome dataset LINCS L1000 CMAP Chemical Perturbation Consensus Signatures
Set type: small molecule perturbation
Association: gene-small molecule associations by differential expression of gene following small molecule perturbation
Measurement: gene expression by L1000 assay

Increased expression (304):
ARAP2, CRYBG3, CAPN6, CLEC2D, PITPNA, DIO2, ISLR, EIF3F, ZKSCAN7, EEF1D, HLA-DRB1, KIF5C, TSC22D2, NKAPD1, MAB21L4, ZNF770, PLXNC1, COL15A1, SST, GREM1, GRM3, TGFBI, SFMBT1, INAVA, SEC14L5,
FBLN1, C1S, CXCL12, CCR7, CCL11, CYP2C18, HLA-DRA, FAM13B, RPL13, MMP2, SPOCK1, FIS1, ZBTB24, KYNU, LDB3, OR7E14P, FLVCR2, IVL, P2RY10, MAGI1, LY6D, ANK2, ZNF217, NOP53, POLG2,
PI4K2A, OCRL, RACK1, FUT7, AKT3, DDT, THSD4, PCDH8, ZNF536, ENDOU, LAMB1, RPL28, ZSWIM1, NDUFB4, CCP110, SKIL, ZCCHC4, MYO1E, POLR1HASP, IMPDH2, HIF1A, QTRT2, NAAA, CEP152, HELZ,
MFAP5, SMCHD1, PSPC1, CBLB, CADPS, SOBP, RPL24, TLK2, BACH1, POU4F2, DNAH17, SLC25A6, ANXA5, HESX1, KPLCE, GAS1, PRDM1, FBXL7, CCL8, MAFB, PTPRD, HEPH, NSG1, ADAMTS5, PTK6,
C1R, KCNAB2, SFRP4, LAMA2, JPT1, GRM6, ANKRD40, ATM, AP4E1, ADPGK, RPS16, LILRB2, NAALADL1, LAD1, KCNMB4, FGF1, R3HCC1L, HRH3, HAND2-AS1, REV3L, SI, STK4, IL10RA, BRD1, LMTK1,
PPM1D, ABCA2, DZIP3, CEBPB, SLC75A1, HTR2B, SPON1, PYGM, XYLB, NXPE3, TMEM144, VCAN, SLC7A9, NIPBL, TLR8, TPH1, TTN, RPL13P5, MED13, PARP11, SACS, CCR4, SLCO1A2, CSF1R, RPL12,
NUDT9, ZBTB25, EIF3D, LSP1, CARMIL1, CHRNB3, ABCD2, ATP5MC2, EPPK1, FLNA, HERC3, PRKACB, SEMA6A, KLRG1, MOBP, NECTIN3, SIRPA, PFN1, TNFRSF21, TUBB6, ASPN, MYRF, LMCD1, DCLK1, RASA2,
SETD2, QRICH1, ELF1, ZNF189, SPINT3, RPL36, OR11A1, ZNF205-AS1, FCGR2A, KRT84, MRPL36, CD180, SENP7, HLA-DPA1, CCSER2, HSPB6, ZBTB10, SNX24, SNHG32, FN1, DENND5A, FAM193A, PPP2R2B, HOXD1, GLT8D2,
TRAPPC10, COL1A1, FMOD, SERPINB4, TAC1, EIF3H, EPS15, MC4R, SERPINI2, MXRA7, NRL, SMPD3, IFI30, ADAM8, CLDN15, CTLA4, TMPRSS11E, EPHX3, ZNF835, OLAH, RAB30, ACSBG1, PNMA1, LGALS14, BNC2,
HEATR1, STARD13, MXRA5, MAP3K9, ARL14, SPINK1, CD86, FCF1, STMN2, TBR1, H3-3B, IL2RA, FAM13C, MOG, CEP170, ELOVL2, TUBB4A, CPA4, MYL9, TAF4, SPATS2L, NAP1L1, OR6A2, PLEKHA5, STX2,
CCNG2, DES, AFP, COMMD4, RGS7, TAGLN, CPEB1, WRNIP1, ZNF236, PDIA2, CYLC1, AIPL1, PDLIM5, SLC7A4, PDZRN3, PLAGL1, R3HDM2, TMPRSS15, SMPDL3A, THAP9, PCSK5, GSTM5, RPL11, RPL4, CEL,
RAB5IF, PDE4DIP, SLC26A3, ZKSCAN1, CHML, ARHGEF38, TRPA1, SFRP1, CEP15, DIDO1, THG1L, TMEM268, SMIM14, TXNL4B, CH25H, BRCA2, DEPDC1B, MSC, APOD, STRADA, CALML4, PTBP2, ATP5F1E, CDKN1C, MSH4,
ITGA7, MMD, ARSF, COMMD9

Decreased expression (310):
HTATSF1, SRPRB, TSN, ESM1, BMP6, GYPB, PRAMEF10, CLPB, EMC1, CNGB3, ALDH3A2, ABCB11, ERCC1, PSMB1, PCYOX1, TESPA1, GNL1, DDX1, CIAO3, TMCO1, EI24, SLC66A1, ILF3, UNC13B, NFIX,
PYCR1, DAPK2, HOXC8, LRRN2, CSF1, LOC730101, HES2, TNFSF18, SF3B2, TRMT1, TUFM, MFN2, EMP2, TYK2, THRA, TRO, RBM17, HOXC10, GCDH, GOT2, GTF2E2, UXS1, HOXB9, S100A5, ASPSCR1,
NOTCH4, H1-2, EIF2B3, SLC18A3, PTPN6, LMTK2, STX8, MYH4, TAL1, SLC29A2, KCNMA1, YBX2, POU3F4, NBAS, EIF4G1, CDS2, SIL1, PCYT2, WAS, CLCNKB, MYCN, FBRS, NSFL1C, PELP1, NPPB,
IRX5, CDC50A, MMRN2, SGK2, MLEC, MASP2, CAVIN2, YES1, ERAL1, GLYR1, ACKR5, GSR, UGGT1, APMAP, REEP5, BCKDHA, SIX3, LINC00652, EXT2, VIPR1, PA2G4, MGAT5, ZDHHC14, POLR2H, KANK3,
PSMB6, NUP88, FOXK2, PEF1, MSRA, NKX6-1, CACFD1, AQP6, WRAP73, KRT15, ICAM4, SSTR5, CCDC25, NENF, CAV2, PCGF2, CDIP1, ZNF710, DNTTIP2, NCAPD2, NELFE, UBAC1, FLOT1, PCDH1, ABCA3,
CYP4F12, TP53TG5, PSME2, GP1BB, HMGCL, DGKI, LASP1, LRP6, CD177, ATF6, TUB, LAMP3, VPS16, VAMP3, KEL, TOP2A, MAP7D3, C1orf159, TMEM214, RNF7, PTCD3, PTPRB, E2F6, MYO6, NARF,
DSCAM, CCNK, KRTAP1-1, RING1, BMX, AOC4P, SORT1, C11orf16, UROD, TLX1, SMARCA1, KCNH1, PAPSS2, CCHCR1, MTSS2, AUP1, PIGK, CISD1, PGLYRP1, ADCY8, PSMD2, FAM110B, CEP131, S100A3, HDHD5,
CCT7, RASIP1, GYPE, ZFHX2, NECAP2, ARHGEF28, CHMP7, CHI3L2, P3H2, DRAP1, SLC1A6, CLCN1, PRKAA2, PRR14, KSR1, MAP4K1, PADI4, TNFSF15, TROAP, IFT140, MECR, SLC14A1, MARK4, PRKCQ, KCNN1,
SNRNP25, OVOL2, ADGRL4, CEP70, BMP2, CA5A, RGS13, HOXA5, PARP2, PTPN14, EPHA5, PTPN1, RAD23A, VOPP1, JAG2, RAC3, DDX39A, HTR5A, MED20, CAMP, GBX2, PAFAH1B2, TEX261, PMM2, DRG1,
DUS1L, BUB1, WDR70, PPT1, SLC30A5, LSM12, DIRAS3, GPR50, PRAMEF11, S1PR2, TBL3, PRMT8, CNKSR1, MOCS1, SEMA4F, FGF5, GJA8, TIAL1, ADRB1, CADM4, KCNJ1, CACNB4, DTX2, KCTD20, SF3B4,
RAB27B, AICDA, CC2D1A, DNMT1, CDC42, ZDHHC3, UBE2Q1, MPL, GFOD3P, PXDC1, DOCK6, NABP2, EPAS1, TONSL, TMEM131L, SEC31B, GTF2A1, CEP104, BIRC7, TRIAP1, GLP1R, KLHL1, NR1I3, AKAP4, SCRG1,
DLX4, DNAJC9, MLF1, SLC28A3, SUSD5, JCAD, TAOK2, SZRD1, NTAN1, KCNG2, DLX6, STAG3, TMEM106C, SNX7, TARBP2, ZNF395, DRD1, ETF1, NXT1, SLC17A5, DNAJC1, ZPR1, TRAM2, ALDH9A1, KDM1A,
IRF2BP1, ADGRL1, DCPS, DNAJC11, ANP32E, CYP2A13, CYP26A1, GRIK2, NFKBIA, PAK6
